Set: CPC006 CL34 6H-7b-cis-10.0
Species: Homo sapiens
Database: Enrichr library LINCS L1000 Chem Pert
Set type: genes differentially expressed after treatment with a drug or compound
Resource: https://clue.io/

Up-regulated or higher (114):
- TWF2 (twinfilin actin binding protein 2)
- ALOX5AP (arachidonate 5-lipoxygenase activating protein)
- XYLB (xylulokinase)
- AVEN (apoptosis and caspase activation inhibitor)
- ERGIC3 (ERGIC and golgi 3)
- PRKAR1B (protein kinase cAMP-dependent type I regulatory subunit beta)
- IGSF9B (immunoglobulin superfamily member 9B)
- CGGBP1 (CGG triplet repeat binding protein 1)
- C11ORF48
- LOC389906
- CDH15 (cadherin 15)
- EP300 (EP300 lysine acetyltransferase)
- HEG1 (heart development protein with EGF like domains 1)
- APBB2 (amyloid beta precursor protein binding family B member 2)
- AICDA (activation induced cytidine deaminase)
- POLD4 (DNA polymerase delta 4, accessory subunit)
- ATF5 (activating transcription factor 5)
- ADA (adenosine deaminase)
- EPS15 (epidermal growth factor receptor pathway substrate 15)
- ESR1 (estrogen receptor 1)
- PKP3 (plakophilin 3)
- C6orf62 (chromosome 6 open reading frame 62)
- ABCA1 (ATP binding cassette subfamily A member 1)
- INVS (inversin)
- HLF (HLF transcription factor, PAR bZIP family member)
- B3GALT1 (beta-1,3-galactosyltransferase 1)
- CD81 (CD81 molecule)
- HEBP1 (heme binding protein 1)
- PCCB (propionyl-CoA carboxylase subunit beta)
- ARID1A (AT-rich interaction domain 1A)
- RNF34 (ring finger protein 34)
- CDHR1 (cadherin related family member 1)
- B9D2 (B9 domain containing 2)
- AMZ2 (archaelysin family metallopeptidase 2)
- SMC1A (structural maintenance of chromosomes 1A)
- CD6 (CD6 molecule)
- MIA2 (MIA SH3 domain ER export factor 2)
- DNAI2 (dynein axonemal intermediate chain 2)
- AGRN (agrin)
- EGOT (eosinophil granule ontogeny transcript)
- HEMK1 (HemK methyltransferase 1, mitochondrial release factors N(5)-glutamine)
- CAPZA2 (capping actin protein of muscle Z-line subunit alpha 2)
- DYNLL1 (dynein light chain LC8-type 1)
- METTL4 (methyltransferase 4, N6-adenosine)
- BET1 (Bet1 golgi vesicular membrane trafficking protein)
- ERLIN1 (ER lipid raft associated 1)
- AMT (aminomethyltransferase)
- SLC35F6 (solute carrier family 35 member F6)
- ATP8A1 (ATPase phospholipid transporting 8A1)
- LDB1 (LIM domain binding 1)
- CASKIN2 (CASK interacting protein 2)
- HNRNPH2 (heterogeneous nuclear ribonucleoprotein H2)
- CCDC106 (coiled-coil domain containing 106)
- FOXJ3 (forkhead box J3)
- KCND3 (potassium voltage-gated channel subfamily D member 3)
- CYSLTR2 (cysteinyl leukotriene receptor 2)
- TMEM258 (transmembrane protein 258)
- RPAP1 (RNA polymerase II associated protein 1)
- ATG9A (autophagy related 9A)
- DENR (density regulated re-initiation and release factor)
- SH3BP5 (SH3 domain binding protein 5)
- ATP5F1D (ATP synthase F1 subunit delta)
- GSDME (gasdermin E)
- CD84 (CD84 molecule)
- DCTD (dCMP deaminase)
- ARHGAP25 (Rho GTPase activating protein 25)
- CEP72 (centrosomal protein 72)
- AP1M2 (adaptor related protein complex 1 subunit mu 2)
- PTK2B (protein tyrosine kinase 2 beta)
- DDX18 (DEAD-box helicase 18)
- EHD2 (EH domain containing 2)
- BCL10 (BCL10 immune signaling adaptor)
- BICD2 (BICD cargo adaptor 2)
- NOC2L (NOC2 like nucleolar associated transcriptional repressor)
- CLN3 (CLN3 lysosomal/endosomal transmembrane protein, battenin)
- BTNL2 (butyrophilin like 2)
- BCR (BCR activator of RhoGEF and GTPase)
- BNC2 (basonuclin zinc finger protein 2)
- BORA (BORA aurora kinase A activator)
- ACO2 (aconitase 2)
- LOXL1 (lysyl oxidase like 1)
- COMT (catechol-O-methyltransferase)
- ASB4 (ankyrin repeat and SOCS box containing 4)
- CEP68 (centrosomal protein 68)
- SPACA9 (sperm acrosome associated 9)
- SLC35A1 (solute carrier family 35 member A1)
- CFH (complement factor H)
- AOX1 (aldehyde oxidase 1)
- HSPG2 (heparan sulfate proteoglycan 2)
- LYRM1 (LYR motif containing 1)
- SYNGR3 (synaptogyrin 3)
- PHGDH (phosphoglycerate dehydrogenase)
- NTRK2 (neurotrophic receptor tyrosine kinase 2)
- HSPH1 (heat shock protein family H (Hsp110) member 1)
- MTERF3 (mitochondrial transcription termination factor 3)
- ANKRD12 (ankyrin repeat domain 12)
- KCNH6 (potassium voltage-gated channel subfamily H member 6)
- ABCA5 (ATP binding cassette subfamily A member 5)
- EDN2 (endothelin 2)
- LOC100170939
- CREB3L1 (cAMP responsive element binding protein 3 like 1)
- PROS1 (protein S)
- HLTF (helicase like transcription factor)
- ENSA (endosulfine alpha)
- IDE (insulin degrading enzyme)
- DYNC1LI1 (dynein cytoplasmic 1 light intermediate chain 1)
- CCDC91 (coiled-coil domain containing 91)
- H2AC11 (H2A clustered histone 11)
- AASS (aminoadipate-semialdehyde synthase)
- AKAP8L (A-kinase anchoring protein 8 like)
- HMG20B (high mobility group 20B)
- INTS3 (integrator complex subunit 3)
- ALDOB (aldolase, fructose-bisphosphate B)
- GNG5 (G protein subunit gamma 5)

Down-regulated or lower (49):
ADAM5 WNT7A GGA2 BIRC5 ALDOB IMPG1 IMPDH1 NUDT9 LAMA2 CASQ2 IRF5 ITGA7 ANAPC5 ADGRG1 IGF1R ARID4B TEDAR ASS1 NR4A1 NHLRC2 YRDC GABRR2 APOOL SESN1 COPS8
ALG12 EIF3H GOLGA1 BZW1 PTPRC TSPAN4 MTCL1 CPSF4 LPGAT1 AGER LMX1B CHL1 TOX4 COPS7B DDO CEP57 WSB2 GPD2 PTPRF NALF2 EXT1 ALDH9A1 ALG8 ZNF10
